Myc KO mouse GSE58079 sample 2553
Mus musculus, Enrichr library Gene Perturbations from GEO

Study: GSE58079
Set type: genes differentially expressed after knockdown, knockout, mutation or overexpression of the named gene
Resource: http://www.ncbi.nlm.nih.gov/geo/

Up-regulated or higher (309):
4931406H21Rik, 6430571L13Rik, 9330175E14Rik, 9530009G21Rik, 9930111J21Rik2, A130014H13Rik, A330023F24Rik, Abca7, Acp3, Acp5, Acvr2a, Adamts6, Adgre5, Adgrg1, Adgrg5, Ahr, Akap13, Akr1c18, Angptl2, Anxa2, Anxa3, Apol7b, Arhgap31, Arhgap4, Arhgap45,
Arhgef3, Art2a, Asap1, Asb2, Atp2b4, Atp6v0a1, Axl, Bach2, BC005685, BC094916, Bcl3, Bcl6, Bloc1s1, Btg1, Ca2, Capg, Cast, Ccl1, Ccl20, Ccl22, Ccl5, Ccl9, Ccr6, Ccr7, Ccr8,
Cd200, Cd226, Cd274, Cd3g, Cd55, Cd68, Cd69, Cd70, Cd74, Cd79b, Cd82, Cd86, Cd96, Cetn4, Chst15, Ckb, Clcf1, Cotl1, Coxfa4l3, Cpeb4, Crebrf, Csf2, Csprs, Csrp1, Ctsw,
Cxcr6, Cyria, Cyth4, Dapl1, Dennd1c, Dennd5a, Dgka, Dgkz, Dusp10, Dusp6, Ecm1, Eeig1, Egr2, Emp1, Eng, Ephx1, Errfi1, Esr1, Fam177a2, Fas, Fcrl1, Fgf2, Flna, Flt3l, Foxp3,
Gabarap, Gata3, Gba1, Gbp11, Gbp5, Gbp8, Gbp9, Rgs16, Gdi1, Gm20831, Gm5431, Gm8221, Gna12, Gpr183, Gpr34, Gpr68, Gpr83, Grap2, Grcc10, Gtpbp2, Gvin-ps6, Gzma, Gzmc, H2-T10, H2az2,
Hectd2, Herc6, Hid1, Cpd, Hsd11b1, Hsd17b11, Id2, Ifi209, Ifi213, Ifi27, Ifi27l2a, Ifit1, Ifit3, Igflr1, Iigp1b, Ikbke, Ikzf4, Il10ra, Il13, Il1a, Il1r2, Il2, Il21r, Il3, Il6st,
Il9, Inpp5k, Insl6, Ipcef1, Irgm1, Itgae, Itgb2, Itm2b, Izumo1r, Izumo4, Jak2, Kif3b, Kit, Klf3, Krtap21-1, Kynu, Lad1, Lag3, Lax1, Ldlrad4, Lfng, Lonp2, Lrig1, Lsp1, Lxn,
Ly6g5b, Maged2, Mela, Mgat5, Mir103-2, Mir155, Mir24-1, Mir29c, Ms4a4b, Ms4a4c, Ms4a6b, Ms4a6c, Psap, Mtmr3, Mtmr9, Mxd4, Myh9, Nedd9, Nfkbia, Nfkbiz, Niban1, Nlrc3, Nlrc5, Nmb, Nod1,
Npas4, Nrn1, Nrp1, Optn, Orai1, Orm2, Pacsin1, Padi2, Papss2, Parp8, Pdgfb, Pdk2, Pdlim5, Pea15a, Penk, Phactr2, Phxr4, Pias3, Pla2g4f, Plcb2, Pld3, Plekhg2, Plekho1, Plgrkt, Pmepa1,
Pou2f2, Prkca, Prkch, Ptger4, Ptms, Rasa3, Rasgrp1, Relb, Rgs1, Rgs10, Rigi, Ripor2, Rnf149, Rnf19a, Rora, Rorc, Rsu1, Runx1, S100a1, S100a13, S100a4, S100a6, S1pr1, Samd9l, Scin,
Scml4, Scn1b, Serpini1, Sesn3, Slamf7, Slc25a24, Slc2a6, Slc4a11, Slc9a9, Slfn1, Slfn2, Smyd3, Sp100, Spib, Sqor, Srp54c, Ssh1, Ssh2, St3gal1, St8sia1, Stat1, Suox, Sympk, Syp, Tafa3,
Tagap, Tapbp, Tax1bp3, Tgfbr1, Tgfbr2, Timp2, Tlr1, Tmc8, Tmem50b, Tmem71, Tnfsf11, Tnfsf4, Tnfsf8, Tnip1, Trim16, Trim30a, Trim30d, Trim34a, Trp53inp1, Txnip, Ube2h, Utrn, Vmn2r96, Vsir, Vwa5a,
Wls, Xaf1, Ypel2, Ypel3, Ypel5, Zbp1, Zbtb18, Zdhhc15, Zyx

Down-regulated or lower (291):
2010204K13Rik, Aarsd1, Aasdhppt, Aatf, Acsl3, Adi1, Adk, Ahcy, Ak4, Akap1, Arhgdig, Arxes2, Asns, Atad3a, Bag2, Batf3, Bcat1, Bex2, Bnip3, Brix1, Bspry, Bzw2, C1qbp, Ca12, Cables1,
Ccdc116, Ccdc163, Cdca7, Cenpv, Cfap298, Clpp, Cluh, Clybl, Cmss1, Coq7, Ctps1, Dctd, Ddx56, Dimt1, Dkc1, Dnph1, Dohh, Dtd1, Dus4l, Dusp7, Dyrk3, Eef1e1, Egln3, Eif2b3, Elovl6,
Emilin2, Ercc8, Exosc1, Fabp5, Fads2, Fam185a, Fastkd2, Fkbp4, Fnip2, Ftsj3, Fut4, G530011O06Rik, Galk1, Gar1, Gatm, Gcat, Gemin6, Gls2, Gnl3, Got1, Gpatch4, Grwd1, Gsto1, Gusb, H19,
H2ac4, H4c11, H4c6, Hemgn, Hmga1b, Hspa9, Hspbp1, Icam2, Ifitm1, Ifitm3, Ifrd2, Il1rl1, Ipo4, Irak1bp1, Ist1, Sco1, Klrc1, Klrc2, Klrk1, Knop1, Kyat3, Lap3, Lipg, Lrp8, Ly6c1,
Lyar, Maoa, Lpcat4, Mdn1, Mecr, Mettl1, Mettl13, Mfsd2a, Mns1, Mphosph10, Mphosph6, Mrm3, Mrpl38, Mrpl47, Mrps18b, Mrps27, Mrps5, Mrto4, Mt1, Mt2, Mtap, Mthfd1, Mybbp1a, Mydgf, Naa25,
Nat10, Ndc1, Ndufaf4, Ndufaf6, Nefh, Nifk, Nip7, Nln, Nme4, Nob1, Noc3l, Nol11, Myc, Nop16, Nop2, Npm3-ps1, Nsun2, Nsun5, Nt5dc2, Nudcd1, Nup43, P2ry14, Pdk1, Pdp2, Pdss1,
Pecr, Pfkl, Pgd, Pgm2, Plac8, Pnpt1, Polr1a, Polr1b, Polr2f, Polr3d, Pop1, Ppan, Ppil1, Pprc1, Prmt1, Prmt5, Prxl2a, Psat1, Psmg1, Ptpn5, Pus7, Pus7l, Pwp1, Qtrt1, Qtrt2,
Rangrf, Rmrp, Rnu2-10, Rpf2, Rpl13a, Rpl30, Rpp14, Rpp25, Rpp40, Rrp15, Rrp9, Ruvbl1, Ryk, Scd1, Scd2, Sdad1, Serpina3f, Sfxn1, Shmt1, Shmt2, Sigmar1, Simc1, Slc16a1, Slc16a3, Slc19a1,
Slc25a13, Slc25a33, Slc25a37, Slc35f2, Slc39a10, Slc68a1, Smyd2, Smyd5, Snhg16, Snora21, Snora23, Snora24, Snora26, Snora33, Snora52, Snora62, Snora65, Snora69, Snora70, Snora73a, Snora73b, Snora74a, Snora75, Snora7a, Snord14d,
Snord16a, Snord1b, Snord22, Snord33, Snord35a, Snord37, Snord38a, Snord3a, Snord42b, Snord47, Snord49a, Snord49b, Snord52, Snord53, Snord57, Snord58b, Snord68, Snord73b, Snord82, Snord87, Spire1, Srm, Suclg2, Tada2a, Tfap4,
Thop1, Timcc, Timm10, Timm8a1, Timm9, Tma16, Tmem97, Tnfrsf21, Tnfrsf8, Tomm5, Top1mt, Tpi1, Trmt10a, Tspan4, Tsr2, Ube3d, Uqcc6, Urb2, Utf1, Utp14a, Utp15, Utp20, Utp4, Wdr12, Wdr3,
Wdr36, Wdr4, Wdr43, Wdr55, Wdr74, Wdr75, Wdr77, Xpot, Yars1, Ydjc, Zc3h8, Zcchc10, Zfp239, Zfp268, Zfp566, Znrd2
